CRCGN008_HEPG2_24H:G17
Homo sapiens, Harmonizome dataset Carcinogenome Chemical Perturbation Carcinogenicity Signatures

withaferin-a 1.25 um perturbation at 24 h in HEPG2 (Carcinogenome)

Set type: small molecule perturbation
Association: gene-small molecule perturbation associations by differential expression of gene following small molecule perturbation
Measurement: gene expression by L1000 assay

Increased expression (204):
ABHD4 TXNRD1 HMOX1 TIMP2 CDPF1 H2BC12 ALAS1 HERC6 UGDH CNPY3 HLA-DMA FOSL1 NPDC1 DNAJB2 SQSTM1 DYNLT3 CCL2 NR1H2 C2CD2 EGF KLHL21 ADI1 PRR15L TBC1D31 MCOLN1
CCP110 GARRE1 ABHD6 BAG3 CDCA4 DNTTIP2 MVP ABCB6 PARP2 TXNL4B RRS1 GADD45A CDC45 CIAO3 ABL1 CLPX CYCS TUBB6 KEAP1 CTNNAL1 TMEM109 SLC3A2 RPS6KA1 PACSIN3 H2BC21
MAP7 ANO10 PMM2 SLC35A1 GPC1 TUT7 NOSIP CDK19 KIF5C CHN1 NUDT9 CBR1 GTF2E2 ECD TERF2IP SMIM40 STXBP1 EXO1 TMEM50A TMEM158 TATDN2 BLCAP PRDM13 PELO HSPA1A
EFL1 H2BC17 AP1B1 CYBRD1 SSBP2 IL37 CD55 CLEC16A CSRP2 PTPN1 NDC80 GNA15 SLC25A31 PLEKHA8 LYN PAQR5 SLC4A1AP MICALL1 TCP11 ADRM1 TBC1D15 BANP CTSL TEX12 CEBPB
GSR NPBWR2 PEA15 RASAL2 ATP6V1D ANTXR1 CDK5RAP2 GNL2 FKBP4 GPR63 TMEM134 RALB CRYBA1 CENPQ APBB2 PCDH17 ADGB P3H2 ZNF674 PRND GPR15 HSPB8 ATP11B PPP1R13B DNAL4
FPGS SPATA17 HGS GLIPR1 MTERF4 TLK2 MYBL1 RAD21L1 GALP SMG9 KCNE1 DIAPH3 PFDN2 CFAP46 ELL2 PITPNM3 PDE6C IKZF3 RNASE7 RAB21 ATG101 WBP2 WNT3 CSF1R PIK3CA
CYLC2 TLR7 SLC7A7 IMPG1 LYPLA1-TCEA1 PPME1 DMRT1 ZNF391 PURG AGBL3 LDHAL6B KRT36 SPO11 CCDC169-SOHLH2 VAT1 RAI14 ATP6V0B TTLL7 IKBKE PAPOLB BSCL2 P4HA2 H2BC9 TGIF1 ASF1A
SCPEP1 LGALSL RFPL1 MAGIX USP11 ZNF80 YARS1 PF4V1 OR11A1 NPVF ABL2 IKZF1 GCM2 COPS5 TMOD2 ZNF81 NPTXR TLR4 TSGA10 STON1-GTF2A1L MMP2 CABYR KNL1 ZBTB6 SPICE1
ADAM18 ABCC2 ADRA1B RMC1

Decreased expression (184):
LDHD, PCCB, HERPUD1, C5, INTS3, ICAM3, FIS1, B4GAT1, HSD17B11, PCNA, OXA1L, IARS2, ACAA1, C2CD5, NNT, ZNF586, ALDH1A1, ISOC1, HMGCS1, COG2, CDK1, NFKBIA, DCK, ST6GALNAC2, AGL,
PAFAH1B3, NISCH, GDPD5, TOP2A, TIMM9, SLC5A6, HMGCR, TMED10, PECR, ACOT9, ZNF587, TSPAN4, PROS1, CCNB2, SLC37A4, DDX3Y, FGFR4, ILK, SERPINA10, GET1, CRK, ITIH2, NRIP1, ARPC1A, TMEM168,
PGM1, CROT, HSPA8, RELN, CMTM6, HMGA2, PLCB3, MINDY1, ITGB1BP1, TMEM106C, PDF, STAT1, ARPC1B, FGL1, TSPAN6, PSME1, EXT1, RPS27A, RPS9, DUSP6, PPP2R1A, NT5DC2, MRPS16, TXNDC9, TOMM70,
SPAG7, ATP5MC3, SLC2A6, MYLK, AKR7A2, BNIP3L, DMAC2L, STXBP2, TCERG1, AHSG, F7, GLI1, SUOX, CDK4, FDFT1, TRAPPC4, ZNF606, RPL10A, STMN1, GPR137B, RABL3, PLS1, MAPK13, FOS, TNFRSF14,
CHMP4B, ABCD3, CATSPERH, RNF167, TCEAL4, HSPB2, TM4SF5, PRPF4, TRMT5, PILRB, NIT2, SOAT2, ATP5F1A, NIP7, GSTM2, TTC38, AHCY, ITIH3, STAMBP, KLHDC2, CAPZA2, RSU1, SERPINF2, MEGF8, CCNA2,
UBE2NL, ERBB3, RPL21, SPTAN1, HOXB3, RBFA, BZW1, RGN, POM121, MMD, CRTAP, AMBP, TSPAN31, SERPIND1, RBP4, PRSS2, RPS5, RPS8, RBM3, MAGT1, MECR, PCBD1, ADNP, PTPN6, EOLA1,
HNMT, ARF5, CPNE7, APEH, METTL9, CCNL2, PLEKHJ1, TGFBR2, TIMM23, RINT1, TTLL3, IGF2, EIF3K, CFHR2, VTN, RPS25, FGF17, HNRNPH2, DPH2, NUDCD3, SYT2, PNKP, TMED7, CS, CRYL1,
NUBPL, LRRC20, SUCLG2, RWDD2B, PTCH2, SLC25A5, SLC7A10, HP1BP3, POLR2J3
